Organism: Homo sapiens
Source: Harmonizome dataset Carcinogenome Chemical Perturbation Carcinogenicity Signatures
Set type: small molecule perturbation
Association: gene-small molecule perturbation associations by differential expression of gene following small molecule perturbation
Measurement: gene expression by L1000 assay

Increased expression (29):
CHN1, STK10, CXCR4, INTS3, UBQLN2, RRAGA, TBP, LCN2, ABCC5, KCNK1, CIAO3, GNAI2, RRS1, EGF, ABHD6, STXBP2, CCNF, HLA-DRA, GPER1, GSTZ1, PNKP, PNPLA6, SPG11, MCUR1, DCUN1D4,
JADE3, SNX7, CYCS, PDLIM1

Decreased expression (43):
LDHD, PCNA, OXA1L, DNAJA3, GNAS, CCNB1, IARS2, NT5DC2, ZNF586, ST6GALNAC2, TXNDC9, SUPV3L1, SLC7A5, CCNB2, ITGB1BP1, PCK2, CDC20, NSG2, CIRBP, SLC35F2, THAP11, DHRS7, MRPL15, NPAP1, KCNA1,
MYOC, TCTN1, MAB21L2, RXRG, CRX, MT1F, TRIM45, SCN2B, SLC7A10, SULT4A1, ATP5PB, CAB39, GABRR2, ARHGEF38, HMGCS1, PSG7, NRIP1, CST8

Gene list: CRCGN013_HEPG2_24H:P10
nickel (ii) sulfate hexahydrate 2.48 um perturbation at 24 h in HEPG2 (Carcinogenome)
